# Insulin Receptor Associates Promoters GSE107336 1

Organism: Homo sapiens
Source: Enrichr library RNAseq Automatic GEO Signatures Human
Set type: genes differentially expressed between conditions of a GEO RNA-seq study

Up-regulated or higher (250):
AAR2, AATF, ABCF2, ABHD15, ACTB, ACTR1A, ADCK2, AGBL5, AGPAT2, AKR1B1, ALDH9A1, ALKBH3, AMZ2, ANAPC5, ANKRD52, ANO10, AOC3, AP2B1, APOBEC3B, ARF3, ARF5, ARPC1A, ASB13, ATRAID, BABAM2,
BAD, BCKDK, BCL7C, BRD3OS, C1QBP, C22orf46P, CAPN1, CAPNS1, CASP9, CCDC22, CCDC92, CCND3, CCNDBP1, CD99L2, CENPB, CHMP2A, CHMP4B, CHRNB1, CHST14, CLDN6, CLIC1, CLTB, CMTM3, CNN1, COLGALT1,
COQ10A, COTL1, COX5A, CRABP2, CRTAP, CSRP1, DALRD3, DBNDD2, DEGS1, DGUOK, DMAC1, DPAGT1, DPH2, DPP3, DRAP1, DTD1, DTNBP1, EBNA1BP2, EFHD2, EFL1, EHD4, EI24, EID2, EIF2B1, EPOP,
EXT2, EXTL3, F2RL1, FBLIM1, FGA, FNDC10, FOXRED2, FUCA1, FURIN, GBA1, GDE1, GHDC, GHITM, GINS2, GMPR2, GNL1, GOT2, GPC1, HAX1, HCFC1, HLA-E, HMGN4, IDS, IFITM2, IFT52,
IFT57, IL17RA, IMPDH2, INPP5K, ITGA3, ITM2C, KIF3C, KLHL36, KRT19, KRT23, KRT80, LCMT1, LGALS1, LGMN, LIMS2, LMAN2L, LRP10, MAGEH1, MANEAL, MAPKAPK3, MARCHF2, MBTPS1, MCRIP1, MEAK7, MED20,
MED29, METRN, MIF4GD, MIPEP, MRPL40, MRPS16, MYBL2, MYO1C, MYO1D, NABP2, NAGA, NDUFA6, NDUFA9, NENF, NES, NFS1, NHP2, NOMO1, NOP9, NSFL1C, NSMCE3, NT5C3B, NXPE3, OAS3, ODC1,
PARK7, PARP1, PDE4A, PDPR, PEX16, PFKP, PI4K2A, PITRM1, PLA2G15, PMM2, POFUT1, POLE3, POMGNT2, PPP1R11, PPP1R7, PRADC1, PRMT5, PRMT6, PRR36, PSMB2, PSMD13, PSMD2, PXMP2, QSOX1, RBBP9,
RFT1, RRAGA, RTF2, RTL8C, RTN2, RUVBL1, S100A10, S100A11, SAE1, SALL2, SCFD2, SCPEP1, SEMA4F, SENP3, SEPTIN8, SERPINB6, SH3BGRL3, SHKBP1, SLC25A12, SLC25A23, SLC25A3, SLC35B1, SLC35C1, SLC35F6, SLC38A10,
SLC8B1, SMAP1, SMARCA2, SMPD1, SNAPIN, SPG21, SPINT1, SSU72, TADA3, TAGLN, TAGLN2, TBC1D1, TCTN3, TIMM23, TIMP1, TMEM102, TMEM109, TMEM185B, TMEM205, TNNI3, TNS4, TOMM34, TOR1A, TPGS2, TPM3,
TPP1, TRADD, TRAPPC1, TRAPPC9, TSC22D4, TSPAN15, TSPAN17, TSPAN33, TSPYL4, TUBA1A, TUBB, TUBB2A, TUBB2B, UNG, USP11, VMA22, VPS26B, VTI1B, VWA1, WARS1, WDR7, WDTC1, ZBTB9, ZDHHC3, ZDHHC4

Down-regulated or lower (250):
ABAT, ABCA1, ABCC2, ABCC6P1, AC093838.4, ACAT2, ACIN1, ADGRA3, ADIPOR2, AFG3L1P, AHSA2P, AKR1B10, AKT1S1, ALG14, ANGPTL8, ANKRD10, ARHGAP11B, ASXL1, ATF4, ATG14, ATP2A1, ATXN2, BCL6, BMS1P1, BPIFB2,
BRD2, BRD8, BTG2, BX004987.1, C3, C4BPA, C8A, CAB39L, CAPRIN2, CCDC43, CCDC93, CCL20, CCNL1, CCNL2, CFB, CH507-236L23.2, CH507-338C24.2, CHD2, CLCN6, CLK1, CLK2, CLUHP3, CNKSR3, COL27A1, CPE,
CREB3L2, CREBZF, CROCCP2, CRYBG1, CYP4F3, DDX17, DHX35, DLK1, DOCK5, DPP4, EIF4A2, EIF4B, EMSY, ENC1, ERBB3, ERRFI1, F11, F5, FABP1, FADS1, FAM114A1, FAM157A, FDFT1, FDPS, FGFR2,
FMNL2, FNBP4, FREM1, GABRE, GIGYF1, GOLGA4, GOLGA8A, GOLGA8B, GPAM, GREB1, GSDMB, HBP1, HERC2P2, HERC2P9, HERPUD1, HMGCR, HMGCS1, HOXA3, HSD17B2, IDI1, IGSF1, IL1RAP, IL1RN, INPP5D, ITIH2,
ITIH3, IWS1, KANK1, KHDC4, KSR1, LARS2, LENG8, LRRC37A4P, LUC7L3, LYSMD1, MAML2, MAPK8IP3, MCC, METAP1D, METTL4, MEX3A, MLLT10, MPZ, MRPL46, MRPS15, MSL1, MSMO1, MST1L, MST1P2, MT-ND5,
MTRNR2L1, MTRNR2L4, MTRNR2L6, MYLK, MYSM1, NAV2, NCBP3, NCOA3, NCOA6, NFKBIZ, NINL, NKTR, NOP56, NPIPA1, NPIPB3, NPIPB5, NR2C2, NRDE2, OGT, ORM2, PABPC1L, PCNT, PCSK9, PI4KAP1, PI4KAP2,
PILRB, PLIN2, PNISR, PNN, PNPLA3, PNRC2, POLH, POLQ, POU2AF3, PPARGC1A, PPP1R12B, PRKAB2, PRKY, PTPRH, PTPRM, PUS10, QRSL1, RABL3, RBM19, RBM33, RBM39, RBM5, RBM6, RDH11, RP11-206L10.2,
RP11-419C5.2, RP11-958N24.1, RPL32P3, RSRC2, RSRP1, SCD, SCML2, SCN1A, SDHAP1, SELENOP, SERPINA10, SERPINA11, SERPINA7, SERPIND1, SESN1, SETD5, SF3B1, SH3BP5L, SH3PXD2A, SLC17A2, SLC1A2, SLC22A23, SLC22A3, SLC2A14, SLC5A9,
SLC6A14, SNRK, SNX5, SORL1, SPEN, SQLE, STAG3L5P, STARD9, STRIP1, SYNE3, SYNJ2, TAF1, TAF8, TBC1D8, THAP1, TMEM87A, TNFAIP3, TNFRSF10B, TNFRSF10D, TNKS2, TNRC6A, TRMT10A, TRPM7, TRPV1, TSC1,
TTC17, TTLL3, TTR, TXLNGY, TXNIP, UBXN8, VEGFA, WASH5P, WSB1, WWC2, YPEL2, ZBTB40, ZCCHC2, ZCCHC4, ZFC3H1, ZFP37, ZMAT3, ZNF37A, ZNF37BP, ZNF432, ZNF445, ZNF587, ZNF767P, ZNF8, ZRANB3

Study: GSE107336
